Acrolein-20 mg/kg in Water-Rat-Heart-3d
Rattus norvegicus, Enrichr library DrugMatrix

Set type: genes differentially expressed in rat or human cells and tissues after a compound
Resource: https://ntp.niehs.nih.gov/drugmatrix/

Up-regulated or higher (279):
Nek9, Scn7a, Ldb3, Mfn2, Tjp1, Kat2b, Slc6a8, Numa1, Gpnmb, Acadl, Acadvl, Immt, Clpx, Nop53, Rnf114, Marchf6, Nisch, Klc1, Hspa8, Pde4dip, Fam174a, Cox5a, Hadhb, Plcg1, Slain2,
Tsen34, Per1, Egln1, LOC100125365, Rhot1, Acta1, Ppp1r12c, Sypl1, Ip6k1, Rps20, Pttg1ip, Gja1, Larp4b, Lamb2, Psme4, Stard7, Mrps5, Eif4ebp1, Akr1a1, Sorbs1, Ubl3, Vdac3, Akap8l, Inpp5a, Crat,
Atp5mc3, Zeb1, Bzw2, Pccb, Sts, Ezh1, Arl2bp, Acaa2, Use1, Nap1l4, Urgcp, Pdp1, Pkig, Ivns1abp, Aldh6a1, Mypn, Tubb4b, Usp18, Rab11b, Decr1, Penk, Hipk1, Stat3, Efr3a, Retsat,
Mllt6, Gpc1, Ivd, Pyroxd2, Slc12a7, HIAT1, Rbm39, Lsm14a, Ckm, Kansl2, Lzts2, Hipk2, Mavs, Ptp4a3, Xdh, Sult1a1, Bag3, Nexn, Ugp2, Zfp36l2, Lamp1, Vwf, Nr0b2, Gpx3, Fth1,
Ptgr1, Tpm2, Tln1, Glul, Rad23b, Nek7, Tspan3, Ergic1, Tp53i13, Poglut3, Mgp, Rapgef5, Kdelr1, Ccng1, Tmt1a, Htra3, Sf3b2, Mmrn2, Actn2, Cavin1, Id1, Cyp4b1, Serf2, Ccl6, Hmga2,
Fhl1, Hrc, Pcmtd2, Nol3, Ak3, Ypel3, Tmem38a, Fcgrt, Adamtsl4, Cul3, Ube2b, C1qb, Obscn, Aoc3, Pbld1, Pdlim3, Adprhl1, Khdc4, Acat1, Cox10, C1qc, Vegfa, Ppp2ca, Nnt, Mylk3,
Ddc, Irf7, Bri3, Mat2b, Dab2ip, Cd63, Ncln, Lgals3bp, Pdk4, Clu, Selenop, Maf1, Sox18, Nrbp2, Tmed2, C17h6orf62-ps1, Acox1, Rnase4, Cpeb4, Serping1, Cstb, Pabir1, Dsp, Stmp1, Dcn,
Rere, Pcca, Pdk2, Ppfibp1, Mrfap1, Ddi2, Gpihbp1, Ctdsp1, Cblb, Cox6a2, Fkbp5, Plxnb1, Psmd2, Tns1, Sesn1, Clic5, Ppm1a, Myot, Pnpla2, Map1a, Arl8b, Vdac2, Pole4, Gda, Snx33,
Rnf10, Bckdhb, Ciapin1, Slc25a20, C1qa, Nr1d2, Dock9, Chkb, Fgf1, Lyz2, Sorbs2, Kmt5a, Cs, Cdv3l1, Golga7, Golga4, Cpt1a, Pdk1, Cyp2e1, Echs1, LOC690109, Tmem65, Cd36, C13h1orf115, Mybpc3,
Med25, Rab11fip5, Eif4g2, Clk4, Tcp11l2, Pecr, Anp32e, Pan3, Mtus1, Anxa5, Kcnk3, Idh3g, Zfp36l1, Cdk19, Sptbn1, Hfe, Prodh1, Rmnd5a, Gstp1, Fam111a, Glod5, Trim72, Tyrobp, Ndufs7, Wbp2,
Herpud1, Fundc1, Tmpo, Ccni, Uhrf2, Rhoa, S100a9, Usp2, Uqcrc2, Zfp219, Ints13, Jam2, Myh9, Cpt1b, LOC120101643, Bfar, Perp, Jade1, Laptm4b, Oas1k, Ankmy2, Lrp1, Ctsf, Alpk3, Dkk3,
Fxr2, Ppp1cb, Txnip, Hspb7

Down-regulated or lower (321):
Acadm, Acta2, Acy1, Adora3, Agl, Akr1b1, Akt1, Alad, Alas1, Alas2, Alb, Anapc11, Apln, Apoo, Aqp7, Arid2, Armc10, Atf3, Atp1b1, Atp5f1a, Atp5f1d, Atp5mc1, Atp5mf, Atp5pb, Atp5po,
Banf1, Bmal1, Bola1, Bola3, Bpnt1, Btbd1, Btg2, Bud31, C18h18orf32, C1qbp, Calm2, Casq1, Cav1, Cavin3, Ccdc141, Ccn2, Cd74, Cdc42, Cfl1, Chchd3, Chpt1, Cisd1, Cisd3, Cmbl, Cnn3,
Col4a5, Col5a1, Col5a3, Col6a1, Col6a3, Coq3, Coq7, Cox14, Cox17, Cox7a2l, Cox7b, Cox8b, Csde1, Ctnnal1, Cxcl11, Cxxc5, Cyb5b, Cycs, Depp1, Dhrs7c, Dlat, Dnajc15, Doc2g, Dusp2, Dusp3,
Dync1li2, Dynll1, Dynlt3, Dyrk2, Eef1b2, Eef1g, Eef2, Ehd2, Ehd4, Eif2s1, Eln, Esd, Fabp4, Fahd2a, Fam162a, Fbxw5, Fh, Fhl2, Fkbp1a, Flna, Fmc1, Fos, Fuom, G0s2, Gadd45a,
Galnt2, Gbe1, Gnb1, Guk1, H1f0, Habp4, Hacd1, Hcfc1r1, Hhatl, Hk1, Hmgn1, Hnrnpk, Hopx, Hspa5, Hspb3, Hspb6, Hspb8, Hspe1, Htra1, Hypk, Ibsp, Idh3a, Igfbp5, Iqsec2, Isg20l1,
Itgb1bp2, Itpa, Kdelr2, Kmt5c, Lamtor1, Lamtor4, Ldha, Ldhal1, Ldhb, Lgals1, Lmod2, LOC685548, Loxl1, Lrpprc, Lsm5, Ltap1, Ltbp4, Lum, Lynx1, Macrod1, Mag, Manf, Marcks, Mcee, Mdh1,
Mdh2, Med1, Mef2a, Mfap5, Micos10, Mmp14, Mmp15, Mpc1, Mrpl11, Mrpl17, Mrpl18, Mrpl27, Mrpl28, Mrpl30, Mrpl41, Mrpl42, Mrpl45, Mrps12, Mrps14, Mrps16, Mrps23, Mrps25, Mrps28, Mrps30, Mrps33,
Mrps9, Mtx2, Myadm, Myl3, Ndufa10l1, Ndufa3, Ndufaf3, Ndufaf7, Ndufaf8, Ndufb10, Ndufb5, Ndufb7, Ndufb8, Ndufs2, Ndufv2, Nedd8, Nid2, Nipsnap1, Nme2, Nptxr, Nrep, Nsa2, Odc1, Ola1, P4hb,
Park7, Parl, Pcolce, Pcsk6, Pcsk7, Pdia3, Pdlim1, Pgam1, Pgap6, Pgk1, Phb2, Pitpnb, Pkdcc, Pklr, Pkp2, Pla2g5, Plpp3, Plpp7, Pmm2, Ppa1, Ppif, Ppp1r14c, Ppp1r3c, Prc1, Prdx1,
Prdx2, Prph, Psma2, Psma4, Psma6, Psmb3, Psmd6, Psme1, Pth2r, Pts, Pxdn, Rack1, Raly, Ran, Rangrf, Rbis, Rbpms2, RGD1561181, RGD1565157, Rhoc, Rnpep, Rpl10, Rpl12, Rpl23, Rpl29,
Rpl32, Rpl39, Rpl6, Rps10, Rps11, Rps17, Rps3a, Rps6, Rps8, Rpsa, Rrad, Rrp7a, RT1-Da, Rtl8a, Samm50, Sar1b, Schip1, Sdhb, Sdhd, Selenof, Selenow, Sert1, Sgcb, Sh3bgr, Slc25a4,
Slc38a2, Smad5, Smap2, Smpd1, Snapin, Sod1, Sod2, Sparc, Sparcl1, Spink8, Spop, Srgn, Ssr2, St3gal5, Stmn1, Sub1, Suclg1, Tagln2, Tbca, Tfrc, Timm10, Timm17a, Timm21, Timm23, Tle5,
Tmcc2, Tmem134, Tmem14c, Tnni3, Tpm1, Tpm4, Tpt1, Trim35, Tsc22d1, Tsc22d4, Tuba1b, Unc119, Uqcc2, Uqcrh, Vegfb, Vim, Wdr1, Wdr83os, Wsb2, Ybx1, Ywhah
